# CB-10-YX20_1uM

Organism: Homo sapiens
Source: Harmonizome dataset NIBR DRUG-seq U2OS MoA Box Gene Expression Profiles
Set type: drug perturbation
Association: gene-drug perturbation associations by differential expression of gene following drug perturbation
Measurement: gene expression by RNA-seq

Dose=1uM, 2-(2-Phenylethenyl)-4-(pyridin-3-ylmethylidene)-4,5-dihydro-1,3-oxazol-5-one, DAPK1/3 inhibitor targeting DAPK1 (Novartis, 2360773)

Increased expression (7):
OAZ1, RERGL, THOC6, MT1E, NDUFS7, VCX, RPL18A

Decreased expression (1):
- RPL11 (ribosomal protein L11)

Link: https://pubchem.ncbi.nlm.nih.gov/compound/2360773
